Organism: Homo sapiens
Source: Enrichr library Drug Perturbations from GEO 2014 (part 1 of 2)
Set type: genes differentially expressed after treatment with a drug or compound
Resource: http://www.ncbi.nlm.nih.gov/geo/

Up-regulated or higher (4961):
AAAS, AAK1, AAR2, AARS1, AARS2, AASDH, AATF, ABAT, ABCA1, ABCA10, ABCA2, ABCB10, ABCB7, ABCB9, ABCC4, ABCC6, ABCD3, ABCE1, ABCF1, ABCF3, ABHD16A, ABHD17C, ABHD2, ABI1, ABI2,
ABL1, ABLIM1, ABLIM3, ACACA, ACADS, ACAP2, ACAP3, ACAT2, ACBD5, ACBD6, ACO1, ACOT13, ACOT7, ACOT9, ACOX2, ACOX3, ACP1, ACP6, ACP7, ACSL3, ACSL4, ACSL5, ACSL6, ACSS2, ACSS3,
ACTB, ACTG1, ACTN4, ACTR1A, ACTR2, ACTR3, ACTR3B, ACTR5, ACY1, ACYP2, ADA, ADAM10, ADAM19, ADAM8, ADAMTS1, ADAMTS14, ADAMTSL1, ADAP1, ADARB1, ADAT2, ADCY6, ADD1, ADGRA2, ADGRA3, ADGRE1,
ADGRE5, ADGRF5, ADGRG1, ADGRG3, ADGRL2, ADH5, ADISSP, ADK, ADPRHL1, ADRA1B, ADSL, AEBP1, AEBP2, AFAP1, AFAP1L1, AFF3, AGAP1, AGAP3, AGFG1, AGGF1, AGK, AGL, AGO1, AGPAT3, AGPS,
AGRN, AGRP, AGTPBP1, AHCTF1, AHCY, AHDC1, AHNAK, AHNAK2, AHSA2P, AIFM1, AIG1, AIM2, AIMP2, AK2, AK4, AKAP1, AKAP13, AKAP4, AKAP5, AKIRIN1, AKNA, AKR1A1, AKT3, ALCAM, ALDH18A1,
ALDH1A3, ALDH1B1, ALDH3A1, ALDH3B1, ALDH5A1, ALDH7A1, ALDOC, ALG1, ALG13, ALG14, ALG8, ALKBH4, ALKBH7, ALKBH8, ALOX5AP, ALPK1, AMBRA1, AMDHD2, AMER2, AMFR, AMMECR1, AMPD3, AMT, AMY1A, AMY1C,
AMZ2, ANAPC1, ANAPC10, ANAPC11, ANGPT1, ANK1, ANK2, ANKRD11, ANKRD13C, ANKRD16, ANKRD17, ANKRD18A, ANKRD20A3P, ANKRD22, ANKRD23, ANKRD27, ANKRD28, ANKRD29, ANKRD34A, ANKRD36B, ANKRD50, ANKS3, ANKS6, ANKZF1, ANLN,
ANO10, ANOS1, ANP32B, ANTKMT, ANXA1, ANXA11, ANXA2, ANXA2P1, ANXA3, ANXA6, ANXA7, AOC3, AOPEP, AOX1, AP1G1, AP1M1, AP1M2, AP1S1, AP1S3, AP2A2, AP2B1, AP2S1, AP3B1, AP3S2, AP5S1,
APBB1IP, APBB2, APBB3, APCDD1L, APCDD1L-DT, APEX1, APH1B, APIP, APOBEC1, APOBEC3G, APOL2, APOO, APP, APPBP2, APPL1, APRG1, APTX, AQP11, AQR, ARAF, ARAP1, ARAP3, ARF2P, ARFGEF1, ARFIP1,
ARFIP2, ARFRP1, ARG2, ARHGAP10, ARHGAP11A, ARHGAP11B, ARHGAP12, ARHGAP18, ARHGAP19, ARHGAP21, ARHGAP22, ARHGAP24, ARHGAP25, ARHGAP27, ARHGAP29, ARHGAP30, ARHGAP32, ARHGAP33, ARHGAP35, ARHGAP45, ARHGDIB, ARHGEF1, ARHGEF10, ARHGEF10L, ARHGEF26,
ARHGEF28, ARHGEF39, ARHGEF4, ARHGEF7, ARHGEF9, ARID2, ARL1, ARL2BP, ARL4A, ARL4C, ARL6, ARL6IP4, ARL6IP5, ARMC6, ARMC7, ARMC8, ARMC9, ARMCX1, ARMCX5, ARNT, ARNT2, ARPC1A, ARPC4, ARPC5, ARPIN,
ARPP19, ARRB1, ARSI, ARSJ, ARTN, ASAH1, ASAP1, ASAP2, ASB10, ASB13, ASB9, ASCC3, ASIC1, ASL, ASNS, ASPHD2, ASPM, ASPSCR1, ASS1, ASTN2, ASXL1, ASXL2, ATAD1, ATAD3A, ATAT1,
ATF4, ATF6, ATG10, ATG16L2, ATG3, ATG4B, ATG4C, ATG5, ATG7, ATIC, ATM, ATP11B, ATP11C, ATP2B1, ATP2B4, ATP2C1, ATP5F1A, ATP5F1C, ATP5F1D, ATP5MC2, ATP5ME, ATP5PB, ATP5PO, ATP6AP1L, ATP6V0E2,
ATP6V1G2, ATP6V1G3, ATP7B, ATP8B1, ATPAF1, ATPSCKMT, ATRAID, ATRN, ATXN1, ATXN10, ATXN2, ATXN2L, ATXN7L3, AUH, AURKA, AURKB, AUTS2, AVEN, AVL9, AVPR1B, AXL, AZIN1, B3GALNT1, B3GALT4, B3GALT5,
B3GALT6, B3GNT1, B4GALT3, B4GALT5, B4GALT6, B9D1, BABAM1, BABAM2, BACC1, BACE2, BACH2, BAD, BAG5, BANF1, BARD1, BASP1, BAX, BAZ2B, BBC3, BBS2, BBS5, BBS9, BBX, BCAM, BCAP29,
BCAR3, BCAS2, BCAS3, BCAT1, BCAT2, BCCIP, BCKDHB, BCKDK, BCL11A, BCL2, BCL2A1, BCL2L1, BCL3, BCL7B, BCL7C, BCL9, BCLAF1, BCR, BCYRN1, BDH1, BDKRB1, BDKRB2, BDNF, BEND3, BEND4,
BEX1, BEX3, BEX5, BHLHE23, BHLHE40, BICD2, BICRA, BID, BIN1, BIRC2, BIRC3, BIRC6, BIVM, BKGD, BLMH, BLNK, BLOC1S5, BLOC1S6, BLTP2, BLVRA, BMERB1, BMP2, BMP2K, BMP3, BMP6,
BMPR1A, BMPR1B, BMPR2, BMS1, BNC1, BNIP1, BNIP3, BNIP3L, BOD1, BOK, BOLA2, BOLA3, BOP1, BORA, BPHL, BPNT1, BRAF, BRAT1, BRD4, BRD7, BRD7P3, BRD9, BRF1, BRI3, BRIX1,
BRSK1, BRWD1, BRWD3, BST2, BTBD6, BTBD7, BTF3, BTF3L4, BTN3A1, BTN3A2, BTN3A3, BTNL9, BUB1, BUB1B, BUB3, C11orf58, C11orf68, C11orf96, C15orf61, C17orf58, C17orf75, C19orf12, C19orf33, C1GALT1C1, C1orf159,
C1orf198, C1orf21, C1QBP, C1QL1, C1QL2, C1QL4, C1QTNF2, C1R, C20orf181, C20orf96, C22orf39, C2CD2, C2CD5, C2orf68, C3orf18, C5orf22, C5orf46, C6orf136, C8orf82, C9orf72, C9orf85, CA10, CA12, CA5B, CA9,
CAB39, CACFD1, CACNA2D3, CACNB1, CACNG5, CACUL1, CACYBP, CAD, CADM1, CADM4, CADPS2, CALB2, CALCRL, CALD1, CALHM1, CALHM2, CAMK1, CAMK1D, CAMK2D, CAMK2G, CAMK2N1, CAMK2N2, CAMKK1, CAMKK2, CAMKMT,
CAMSAP1, CAMSAP3, CAMTA2, CANT1, CAP2, CAPG, CAPN1, CAPN10, CAPN2, CAPNS1, CAPRIN1, CAPS, CAPZA1, CAPZB, CARD10, CARD11, CARD14, CARF, CARM1, CARMIL1, CARNMT1, CARS1, CARS2, CASC3, CASK,
CASP4, CASP8, CAST, CASZ1, CAT, CATSPER4, CAV1, CAV2, CAVIN3, CAVIN4, CBFA2T2, CBFB, CBX1, CBX2, CBX3, CBX5, CBX6, CBX7, CBY1, CC2D1A, CC2D2A, CCAR1, CCDC102A, CCDC106, CCDC12,
CCDC122, CCDC124, CCDC127, CCDC141, CCDC146, CCDC169, CCDC171, CCDC184, CCDC28B, CCDC43, CCDC50, CCDC57, CCDC6, CCDC7, CCDC70, CCDC80, CCDC85B, CCDC85C, CCDC86, CCDC88A, CCDC88B, CCDC90B, CCDC91, CCDC9B, CCL2,
CCL20, CCN1, CCN2, CCNA2, CCNB1, CCNB1IP1, CCNB2, CCNC, CCND1, CCND2, CCNE1, CCNF, CCNG1, CCNJL, CCNY, CCPG1, CCR1, CCSER2, CCT2, CCT3, CCT7, CCT8, CD151, CD163L1, CD22,
CD274, CD276, CD2AP, CD300LG, CD302, CD320, CD34, CD44, CD47, CD59, CD68, CD74, CD79A, CD82, CD83, CD86, CD93, CD99, CD99L2, CDC123, CDC14B, CDC14C, CDC20, CDC26, CDC34,
CDC42, CDC42BPA, CDC42BPB, CDC42EP1, CDC42EP2, CDC42EP3, CDC50A, CDC73, CDCA3, CDCA4, CDCA7, CDCA7L, CDCA8, CDCP1, CDH10, CDH11, CDH23, CDH24, CDH4, CDH7, CDHR5, CDIN1, CDK12, CDK14, CDK17,
CDK4, CDK5, CDK5RAP2, CDK6, CDKAL1, CDKN3, CDPF1, CDRT15P3, CDY2B, CDYL, CEACAM20, CELF2, CENATAC, CENPA, CENPC, CENPE, CENPF, CENPI, CENPK, CENPP, CENPV, CENPW, CEP120, CEP128, CEP131,
CEP170, CEP170B, CEP192, CEP20, CEP250, CEP290, CEP350, CEP57L1, CEP63, CEP70, CEP83, CEP85L, CEPT1, CERK, CERS4, CERS6, CETN3, CETP, CFAP298, CFAP57, CFAP65, CFAP74, CFDP1, CFL2, CGB7,
CHCHD10, CHCHD3, CHCHD4, CHCHD5, CHCHD6, CHD1, CHD7, CHD9, CHEK1, CHEK2, CHKA, CHLSN, CHM, CHMP2A, CHMP3, CHMP4A, CHMP6, CHN1, CHN2, CHORDC1, CHRM3, CHRNA4, CHRNB1, CHST10, CHST14,
CHST15, CHST4, CHSY3, CHTOP, CHURC1, CIITA, CILK1, CINP, CIP2A, CISD1, CIT, CIZ1, CKAP2, CKAP2L, CKAP5, CLASP1, CLASRP, CLCN3, CLCN6, CLDN12, CLDN4, CLEC2D, CLIC1, CLIC4, CLINT1,
CLIP4, CLK2P1, CLMB, CLMN, CLMP, CLN3, CLN6, CLN8, CLNS1A, CLPB, CLRN2, CLTC, CLTCL1, CLU, CLUH, CLYBL, CMBL, CMC1, CMIP, CMKLR2, CMPK1, CMSS1, CMTM3, CMTM4, CMTM7,
CNBP, CNDP2, CNIH1, CNIH2, CNIH3, CNKSR1, CNN2, CNOT1, CNOT12, CNOT2, CNOT4, CNOT7, CNTLN, CNTN3, CNTN5, CNTNAP3, COA1, COA3, COA4, COA5, COA7, COA8, COASY, COG2, COG3,
COG5, COG7, COG8, COIL, COL13A1, COL16A1, COL17A1, COL18A1, COL4A2, COL6A5, COL8A1, COL9A2, COMMD1, COMMD10, COMMD2, COMMD4, COMMD7, COMMD8, COMT, COP1, COPB1, COPG2, COPRS, COPS5, COPS7A,
COPS7B, COQ2, COQ3, COQ5, CORO1C, CORO2A, CORO7, COXFA4L3, CPA4, CPEB2, CPED1, CPLANE1, CPNE1, CPNE8, CPPED1, CPQ, CPSF4, CPSF6, CPSF7, CPT1A, CPT1B, CPTP, CRACR2B, CRADD, CRCP,
CREB1, CREB3L2, CREB5, CRELD1, CRHR2, CRIM1, CRIP3, CRIPTO3, CRLF3, CRTAP, CRTC1, CRYBB2, CRYBG2, CRYZL1, CS, CSDE1, CSE1L, CSF1, CSF1R, CSF2, CSF3, CSH2, CSNK1D, CSNK1E, CSNK1G2,
CSNK2A1, CSPG5, CSRNP3, CSRP1, CST1, CST4, CST7, CST9, CSTF1, CSTF2, CSTF3, CSTPP1, CTDP1, CTDSP1, CTDSPL, CTDSPL2, CTIF, CTNNA1, CTNNB1, CTNNBL1, CTNS, CTPS1, CTSC, CTSD, CTU1,
CTU2, CUL1, CUL3, CUL4A, CUL4B, CUL5, CUL7, CUL9, CUTC, CUX1, CWC22, CWC27, CWF19L2, CXCL1, CXCL2, CXCL8, CXCR2P1, CXorf38, CXXC5, CYB561, CYB5A, CYB5R4, CYB5R5, CYC1, CYFIP1,
CYFIP2, CYP20A1, CYP2U1, CYP4Z2P, CYRIA, CYRIB, CYTH3, CYTH4, D2HGDH, DACH1, DAG1, DAP, DAP3, DARS1, DAW1, DAZAP1, DBN1, DBNDD1, DBNDD2, DBNL, DBP, DCAF1, DCAF17, DCAF4, DCAF6,
DCAKD, DCBLD1, DCBLD2, DCLK1, DCLRE1A, DCLRE1C, DCP1A, DCPS, DCTD, DCTN3, DCTN4, DCTN6, DCUN1D5, DDAH1, DDAH2, DDB1, DDHD2, DDI2, DDIT4, DDRGK1, DDX1, DDX10, DDX18, DDX19B, DDX21,
DDX31, DDX39B, DDX46, DDX50, DEAF1, DEF6, DEF8, DEFB103A, DEFB123, DEFB131A, DEK, DELE1, DEMA1, DENND10, DENND11, DENND1A, DENND1B, DENND2A, DENND2B, DENND3, DENND4A, DENND4C, DENND5A, DENND5B, DENND6A,
DENND6B, DEPDC1, DEPDC1B, DERA, DET1, DFFB, DGCR6, DGCR6L, DGKA, DGKD, DGLUCY, DGUOK, DHCR7, DHH, DHODH, DHPS, DHRS12, DHRS2, DHRS4, DHRS4L2, DHRSX, DHTKD1, DHX15, DHX29, DHX30,
DHX35, DHX37, DHX9, DIAPH2, DIAPH3, DICER1, DIP2A, DIP2B, DIP2C, DIPK1B, DIS3L, DIS3L2, DKC1, DKFZP564C152, DKK1, DLAT, DLD, DLEU1, DLG1, DLG2, DLG3, DLG4, DLGAP2, DLGAP4, DLGAP5,
DLK2, DLX4, DMBT1, DMD, DMP1, DMRT2, DMRTC2, DMTN, DNAAF5, DNAH14, DNAH9, DNAI2, DNAI4, DNAJA3, DNAJB1, DNAJB5, DNAJB6, DNAJC10, DNAJC13, DNAJC15, DNAJC19, DNAJC2, DNAJC25-GNG10, DNAJC5, DNAJC7,
DNASE1L1, DNASE2B, DNER, DNM1, DNM1L, DNMBP, DNMT3A, DNMT3B, DNPEP, DNPH1, DNTTIP1, DOCK1, DOCK10, DOCK11, DOCK5, DOCK6, DOCK7, DOCK9, DOP1B, DOT1L, DPAGT1, DPH1, DPH5, DPH6, DPH7,
DPM3, DPP6, DPP7, DPP9, DPY19L4, DPY30, DPYD, DPYSL2, DRAM1, DRAM2, DRG1, DRG2, DRGX, DROSHA, DSG2, DSG4, DST, DTD1, DTD2, DTNA, DTNBP1, DTWD1, DTWD2, DTYMK, DUS1L,
DUS2, DUS3L, DUSP12, DUSP18, DUSP23, DUSP29, DUSP3, DUSP4, DUSP6, DUT, DXO, DYM, DYNC1H1, DYNC2H1, DYNC2I1, DYNC2LI1, DYNLRB1, DYNLT2B, DYRK2, DYRK4, DYSF, E2F4, E2F5, E4F1, EBI3,
EBLN2, EBPL, ECD, ECE1, ECH1, ECHDC1, ECHDC2, ECHDC3, ECHS1, ECI2, ECPAS, ECT2, EDEM2, EDEM3, EDF1, EDIL3, EDN1, EDNRA, EDNRB, EEF1A1, EEF1A2, EEF1B2, EEF1G, EEF2, EEF2KMT,
EEFSEC, EEIG2, EFCAB11, EFEMP1, EFHD2, EFL1, EFR3A, EGFR, EGLN1, EGLN2, EGR3, EHBP1, EHD2, EHD4, EHF, EHHADH, EHMT2, EI24, EIF1AX, EIF2A, EIF2AK2, EIF2D, EIF2S2, EIF3A, EIF3C,
EIF3CL, EIF3E, EIF3F, EIF3J, EIF3L, EIF3M, EIF4A2, EIF4B, EIF4E, EIF4E2, EIF4EBP1, EIF4G1, EIF4G3, EIF4H, EIF5A, EIF5B, EIF6, EIPR1, ELAPOR2, ELF3, ELFN2, ELK3, ELOC, ELP1, ELP2,
ELP4, ELP5, ELP6, EMC10, EMC2, EMC8, EMG1, EMID1, EML1, EML4, EMP1, EMP3, ENAH, ENC1, ENDOD1, ENG, ENO1, ENO2, ENOSF1, ENOX1, ENOX2, ENPP4, ENSA, ENTPD6, ENTR1,
ENTREP3, EOGT, EP400, EP400P1, EPB41, EPB41L3, EPB41L4B, EPG5, EPHA3, EPHB4, EPHX4, EPPK1, EPRS1, EPS15, EPS15L1, EPS8L2, ERBIN, ERC1, ERCC1, ERCC2, ERCC6L, ERCC8, ERG28, ERGIC1, ERH,
ERI1, ERICH1, ERMARD, ERMN, ERMP1, ERN2, ERRFI1, ESAM, ESCO1, ESD, ESX1, ESYT2, ETFA, ETHE1, ETNK2, ETS1, ETV1, ETV6, EVA1C, EVC2, EVI2A, EVL, EVPL, EVX1, EWSR1,
EXD2, EXOC2, EXOC3, EXOC3L4, EXOC4, EXOC5, EXOG, EXOSC10, EXOSC3, EXOSC5, EXOSC7, EXOSC8, EXOSC9, EXT1, EXT2, EXTL3, EYA3, EYA4, EZR, F2R, F2RL3, F7, F8, F8A1, FAAP100,
FABP6, FADD, FADS2, FADS3, FAF1, FAH, FAIM, FAM107A, FAM114A1, FAM120A, FAM133A, FAM13A, FAM161A, FAM162A, FAM163B, FAM167A, FAM168A, FAM171A1, FAM174C, FAM180B, FAM193A, FAM194C, FAM20C, FAM217B, FAM219B,
FAM234B, FAM241B, FAM3A, FAM3B, FAM3C, FAM50A, FAM53A, FAM53B, FAM86C1P, FANCM, FAR1, FARP1, FARS2, FARSB, FASTKD2, FASTKD3, FASTKD4, FAT1, FAXC, FBL, FBLN1, FBP1, FBXL13, FBXL2, FBXL5,
FBXL7, FBXO10, FBXO17, FBXO22, FBXO27, FBXO34, FBXO4, FBXO41, FBXO7, FBXW11, FBXW2, FBXW7, FCAR, FCHO1, FCHO2, FCHSD1, FCHSD2, FCSK, FDFT1, FDPSP2, FECH, FER, FERMT1, FEZ2, FGF1,
FGF13, FGF18, FGF2, FGF22, FGF5, FGGY, FGL1, FHIP2A, FHIT, FHL2, FHOD3, FIBP, FILIP1L, FIS1, FJX1, FKBP1A, FKBP4, FKBP7, FLII, FLNB, FLNC, FLOT2, FLT3LG, FMNL1, FMNL2,
FN3KRP, FNBP1, FNBP1L, FNDC3A, FNIP1, FNIP2, FOLH1B, FOLR1, FOSL1, FOXF1, FOXF2, FOXJ3, FOXK1, FOXN2, FOXN3, FOXP1, FOXP2, FRAS1, FRMD4A, FRMD5, FRMD6, FRS3, FRYL, FSD1L, FTO,
FTSJ1, FTX, FUBP1, FUCA2, FUT4, FUT8, FXN, FXR1, FYCO1, FYN, FYTTD1, FZD2, G0S2, G2E3, G3BP1, GAB2, GABPB1, GABRB2, GABRB3, GAD1, GADD45GIP1, GAGE2C, GAGE6, GAL, GAL3ST2,
GAL3ST3, GALK1, GALK2, GALM, GALNS, GALNT10, GALNT11, GALNT13, GALNT14, GALNT16, GALNT18, GALNT2, GALNT9, GAMT, GAR1, GARS1, GART, GAS2L1, GAS6, GATA3, GATAD2A, GATB, GATD1, GATD3, GBE1,
GBP1, GBP1P1, GBP2, GBP3, GCHFR, GCN1, GCNT2, GCSH, GDI1, GDPD1, GDPD5, GEMIN2, GEMIN5, GET1, GET4, GFPT1, GGCT, GGT2P, GGT5, GHDC, GID4, GIGYF2, GIN1, GIPC1, GIT2,
GJA1, GJA10, GJA3, GJB3, GKAP1, GLG1, GLI2, GLI3, GLIPR1, GLIS3, GLMN, GLMP, GLOD4, GLRB, GLRX2, GLRX3, GLRX5, GLT1D1, GLT8D1, GLYCTK, GMDS, GMFB, GML, GMNN, GMPR,
GMPS, GNA12, GNA15, GNAZ, GNB1, GNB1L, GNB4, GNB5, GNG10, GNG12, GNG7, GNL3, GNL3L, GNPAT, GNPDA1, GNPNAT1, GNPTAB, GNRHR2, GOLGA4, GOLGA6L5P, GOLGA8IP, GOLPH3, GOLPH3L, GOSR2, GOT2,
GP2, GPAT2, GPAT3, GPAT4, GPATCH2, GPATCH8, GPC6, GPER1, GPHN, GPI, GPN1, GPR148, GPR160, GPR161, GPR17, GPR180, GPR68, GPRASP3, GPRC5C, GPS1, GPSM2, GPSM3, GPT2, GPX8, GRAMD1A,
GRAMD2B, GRAMD4, GRB10, GRB14, GREB1, GRHPR, GRIK2, GRIK4, GRK5, GRK6, GRM5, GSDMD, GSK3B, GSPT1, GSPT2, GSR, GSS, GSTA4, GSTO1, GTF2E2, GTF2F2, GTF2H2, GTF2H3, GTF2H5, GTF2IP1,
GTF2IRD1, GTF2IRD2, GTF2IRD2B, GTF3A, GTF3C2, GTF3C3, GTF3C6, GTPBP2, GTPBP3, GTPBP6, GUCY1A1, GUF1, GULP1, GUSBP5, GYG2, GYPE, H1-0, H1-10, H2AC4, H2AX, H2BC5, H3C3, H3C4, H4C1, H4C3,
H6PD, HABP4, HACL2, HADH, HAGHL, HARS2, HAS2, HAUS4, HAUS6, HAUS7, HAX1, HCAR1, HDAC10, HDAC3, HDAC4, HDAC8, HDAC9, HDDC2, HDDC3, HDGF, HDGFL2, HDHD5, HDLBP, HEATR1, HEATR3,
HEATR5B, HEATR9, HEBP1, HEBP2, HECTD1, HECW2, HEG1, HEMK1, HEMK2, HERC2, HERC2P4, HERC4, HERPUD1, HEYL, HFM1, HGS, HIBADH, HIBCH, HIF1A, HIF1AN, HIKESHI, HILPDA, HIPK2, HIVEP1, HK1,
HK2, HKDC1, HLA-DMB, HLA-DPA1, HLA-DPB1, HLA-DPB2, HLA-DRA, HLA-DRB4, HLA-DRB6, HLCS, HLTF, HMBS, HMG20B, HMGA1, HMGA2, HMGB3, HMGB3P1, HMGB4, HMGN1, HMGN2, HMGN3, HMGN4, HNF1A, HNMT, HNRNPA1,
HNRNPA1P10, HNRNPA2B1, HNRNPA3, HNRNPA3P1, HNRNPC, HNRNPD, HNRNPDL, HNRNPH1, HNRNPH2, HNRNPK, HNRNPL, HNRNPM, HNRNPR, HNRNPU, HNRNPUL2, HOGA1, HOMER2, HOMER3, HOXA3, HOXB2, HOXC4, HOXC6, HPCAL1, HPF1, HPRT1,
HPS3, HPS4, HRAS, HS1BP3, HS2ST1, HS3ST1, HSD11B1L, HSD17B10, HSD17B4, HSD17B8, HSD3B7, HSDL2, HSF2BP, HSF4, HSP90AA1, HSP90AB1, HSPA4, HSPA4L, HSPA5, HSPA8, HSPA9, HSPBAP1, HSPBP1, HSPD1, HSPE1,
HTR1A, HTR1D, HTR1E, HTR7, HTRA1, HUWE1, HYAL2, HYLS1, IAH1, IARS1, IARS2, IBTK, ICA1, ICAM2, ICE1, ICE2, ID1, ID3, IDE, IFI16, IFI27L2, IFITM2, IFNA8, IFNAR2, IFNGR2,
IFRD2, IFT172, IFT38, IFT52, IFT56, IFT74, IFT81, IFT88, IFTAP, IGF2BP2, IGF2BP3, IGFBP3, IGFBP4, IGFBP5, IGSF3, IKBKB, IKBKE, IKZF1, IL11, IL15RA, IL17RC, IL17RD, IL1A, IL1B, IL1RAPL1,
IL21R, IL22RA2, IL25, IL27RA, IL36B, IL4, IL4R, IL7, ILF3, ILK, ILKAP, IMMP2L, IMMT, IMP4, IMPDH1, IMPDH2, INCENP, INF2, ING5, INHBB, INKA2, INO80, INO80E, INPP4A, INPP4B,
INPP5A, INPP5E, INSIG1, INTS1, INTS10, INTS13, INTS2, INTS3, INVS, IPO11, IPO5, IPO7, IPO8, IPPK, IQCB1, IQCE, IQGAP1, IQSEC1, IRAK1, IRAK1BP1, IRAK2, IRAK4, IRF2BP2, IRF2BPL, IRF6,
IRF9, IRS1, IRX6, ISOC2, ITCH, ITFG1, ITGA10, ITGA2, ITGA3, ITGA6, ITGAE, ITGAX, ITGB1, ITGB2, ITGB4, ITGBL1, ITPK1, ITPKB, ITPRID2, ITSN1, IVD, JADE1, JADE2, JAK2, JARID2,
JAZF1, JMJD1C, JPT2, JUN, KAT14, KAT2A, KAT5, KAT6A, KAT7, KAZN, KBTBD11, KBTBD13, KBTBD3, KBTBD6, KCMF1, KCNA10, KCNAB2, KCNC4, KCNE5, KCNG2, KCNH7, KCNIP3, KCNN2, KCNN4, KCNQ2,
KCNQ3, KCNQ4, KCNQ5, KCNRG, KCNS3, KCTD10, KCTD12, KCTD14, KCTD18, KCTD20, KCTD3, KDELR2, KDELR3, KDM2B, KDM4C, KHDRBS1, KHDRBS3, KHK, KHSRP, KIAA0232, KIAA0319L, KIAA0586, KIAA1217, KIAA1328, KIAA1958,
KIF11, KIF13A, KIF14, KIF15, KIF16B, KIF18A, KIF1C, KIF20A, KIF20B, KIF21A, KIF21B, KIF23, KIF2A, KIF4A, KIF5B, KIF6, KIFAP3, KIFC1, KIRREL2, KIZ, KLC1, KLF11, KLF12, KLF2, KLF3,
KLF7, KLF9, KLHDC4, KLHDC9, KLHL17, KLHL23, KLHL36, KLHL4, KLK3, KLK8, KLRC2, KLRD1, KLRG2, KLRK1, KMT2C, KMT2E, KMT5A, KNDC1, KNSTRN, KPNA3, KPNA5, KPNB1, KPTN, KRABD2, KREMEN1,
KRI1, KRT15, KRT18, KRT19, KRT23, KRT34, KRT37, KRT81, KRTAP10-11, KRTAP10-3, KRTAP15-1, KRTAP2-4, KRTAP4-7, KRTAP5-2, KRTCAP2, KTN1, KYAT1, L1CAM, L3HYPDH, L3MBTL1, L3MBTL3, LACTB, LAGE3, LAMA3, LAMA5,
LAMB3, LAMC1, LAMC2, LAMTOR1, LAPTM5, LARGE1, LARP4, LARP4B, LARP6, LARS1, LAS1L, LAT2, LAYN, LBR, LCE1D, LCLAT1, LCNL1, LCOR, LCORL, LCP1, LCT, LDAH, LDB2, LDHA, LDHB,
LDLR, LDLRAD3, LEO1, LEPR, LEPROTL1, LETM1, LETMD1, LGALS8, LGALSL, LGSN, LHFPL2, LHFPL4, LHFPL6, LHPP, LHX6, LIG3, LILRA5, LIMA1, LIMCH1, LIMS1, LIMS2, LIN7B, LINC01546, LIX1L, LMAN2L,
LMBR1, LMNB1, LMNB2, LMO7, LOC100127940, LOC100128239, LOC100128830, LOC100128993, LOC100505540, LOC100506057, LOC100506172, LOC100506238, LOC100506351, LOC100506668, LOC100506675, LOC100506737, LOC100506853, LOC100507077, LOC100507316, LOC100507464, LOC100653166, LOC128322, LOC219690, LOC220729, LOC283070,
LOC285441, LOC285593, LOC285628, LOC286154, LOC286467, LOC388849, LOC390705, LOC407835, LOC439949, LOC440354, LOC441009, LOC619207, LOC653501, LOC728554, LOC728643, LOC729852, LOC730183, LOC92249, LOC93622, LONP1, LONP2, LONRF2, LOXL1, LOXL4, LPAR1,
LPCAT1, LPCAT4, LPIN1, LPP, LRBA, LRCH1, LRFN3, LRFN4, LRIG1, LRMDA, LRP3, LRP4, LRP5, LRP5L, LRP8, LRPPRC, LRRC1, LRRC20, LRRC25, LRRC26, LRRC3, LRRC75B, LRRC8B, LRRC8D, LRRC8E,
LRRCC1, LRRFIP2, LRRK1, LRRK2, LSM10, LSM12, LSM14A, LSM2, LSM4, LSM5, LSM6, LSM7, LSP1, LSR, LSS, LTAP1, LTBR, LTN1, LTV1, LUC7L2, LUC7L3, LY6E, LY6H, LYAR, LYPD6,
LYPD6B, LYPLA1, LYPLAL1, LYRM2, LZTS3, MAB21L4, MACF1, MACROD1, MACROD2-IT1, MAD1L1, MAD2L1, MAFF, MAGEA1, MAGEA10, MAGEA6, MAGEC1, MAGEC3, MAGEF1, MAIP1, MALL, MALT1, MAMDC2, MAML1, MAMSTR, MAN1B1,
MAN2A1, MAN2C1, MANBA, MANBAL, MANEA, MANEAL, MAOA, MAP2K1, MAP2K2, MAP2K5, MAP2K6, MAP2K7, MAP3K15, MAP3K20, MAP3K4, MAP3K5, MAP3K7, MAP3K9, MAP4, MAP4K2, MAP4K3, MAP4K4, MAP7D3, MAPK1, MAPK10,
MAPK11, MAPK12, MAPK14, MAPK1IP1L, MAPK3, MAPK6, MAPK8IP1, MAPK8IP2, MAPK9, MAPKAP1, MAPKAPK3, MAPKAPK5, MAPT, MARCHF4, MARCHF6, MARCO, MARK2, MARK3, MARS1, MAST2, MAT2A, MAT2B, MATR3, MAX, MAZ,
MBD2, MBNL1, MBNL2, MBOAT1, MBP, MBTPS1, MBTPS2, MCAM, MCAT, MCCC2, MCF2, MCFD2, MCL1, MCM3AP-AS1, MCM7, MCOLN2, MCRS1, MCTP1, MCTS1, MCU, MCUB, MCUR1, MDM4, ME1, ME2,
ME3, MEAF6, MEAK7, MECOM, MECR, MED12, MED13L, MED14, MED16, MED17, MED18, MED20, MED22, MED25, MED27, MED7, MED8, MEGF8, MELK, MEMO1, MEN1, MERTK, MESP2, MET, METAP1,
METTL15, METTL17, METTL26, METTL27, METTL5, METTL9, MEX3D, MFAP2, MFSD12, MGA, MGAT4B, MGAT5, MGAT5B, MGLL, MGST1, MGST2, MIB1, MICAL2, MICALL1, MICOS13, MICU2, MID1, MIDEAS, MIER1, MIF,
MIF4GD, MIIP, MILR1, MIMS2, MINAR1, MINDY2, MIOS, MIPEP, MIPOL1, MIR205HG, MIR503HG, MIR646HG, MIS18A, MIS18BP1, MITD1, MIX23, MKKS, MKLN1, MKRN2, MKRN3, MKS1, MLH3, MLKL, MLLT10, MLPH,
MLST8, MLX, MMAB, MMACHC, MMADHC, MMP14, MMP16, MMP8, MMS19, MNAT1, MND1, MNS1, MNX1, MOB1B, MOB3A, MOB3B, MOB4, MOCOS, MOCS1, MOCS2, MOGS, MOK, MON1A, MORF4L1, MPC1,
MPDZ, MPEG1, MPG, MPHOSPH10, MPHOSPH6, MPHOSPH9, MPI, MPP1, MPP3, MPP4, MPRIP, MPZL2, MRE11, MRFAP1, MRGBP, MRI1, MRPL1, MRPL11, MRPL12, MRPL14, MRPL15, MRPL16, MRPL17, MRPL19, MRPL21,
MRPL22, MRPL23, MRPL24, MRPL27, MRPL28, MRPL3, MRPL30, MRPL35, MRPL39, MRPL4, MRPL40, MRPL41, MRPL42, MRPL43, MRPL47, MRPL55, MRPL57, MRPL58, MRPL9, MRPS16, MRPS17, MRPS18B, MRPS2, MRPS22, MRPS26,
MRPS27, MRPS28, MRPS33, MRPS34, MRPS35, MRPS5, MRRF, MRS2, MRTFA, MRTFB, MS4A1, MSANTD3, MSH3, MSH5, MSI2, MSL2, MSLN, MSMO1, MSMP, MSN, MSRA, MST1L, MT1A, MT1E, MT1F,
MT1G, MT1X, MT2A, MTA1, MTA3, MTARC1, MTCL1, MTCL2, MTDH, MTERF3, MTERF4, MTFP1, MTFR1, MTG1, MTHFD1, MTHFD1L, MTHFS, MTIF2, MTLN, MTMR12, MTMR2, MTMR3, MTMR4, MTMR6, MTMR8

Set: doxorubicin homo sapiens gpl6947 gse25741 chdir
Study: GSE25741
